Organism: Homo sapiens
Source: Enrichr library LINCS L1000 Chem Pert
Set type: genes differentially expressed after treatment with a drug or compound
Resource: https://clue.io/

Up-regulated or higher (42):
- ABHD2 (abhydrolase domain containing 2, acylglycerol lipase)
- ADH5 (alcohol dehydrogenase 5 (class III), chi polypeptide)
- ADM (adrenomedullin)
- AKR1C1 (aldo-keto reductase family 1 member C1)
- ARHGAP25 (Rho GTPase activating protein 25)
- ARRB2 (arrestin beta 2)
- ASF1B (anti-silencing function 1B histone chaperone)
- ASIC2 (acid sensing ion channel subunit 2)
- BAHD1 (bromo adjacent homology domain containing 1)
- BLK (BLK proto-oncogene, Src family tyrosine kinase)
- BLVRA (biliverdin reductase A)
- BOP1 (BOP1 ribosomal biogenesis factor)
- BTC (betacellulin)
- C5 (complement C5)
- CACNB1 (calcium voltage-gated channel auxiliary subunit beta 1)
- CASP2 (caspase 2)
- CCL5 (C-C motif chemokine ligand 5)
- CD6 (CD6 molecule)
- CEP83 (centrosomal protein 83)
- COQ8A (coenzyme Q8A)
- CPS1 (carbamoyl-phosphate synthase 1)
- CROCC (ciliary rootlet coiled-coil, rootletin)
- EHMT1 (euchromatic histone lysine methyltransferase 1)
- EZH1 (enhancer of zeste 1 polycomb repressive complex 2 subunit)
- FAM163A (family with sequence similarity 163 member A)
- FGFR2 (fibroblast growth factor receptor 2)
- FLAD1 (flavin adenine dinucleotide synthetase 1)
- HARS1 (histidyl-tRNA synthetase 1)
- HCG4 (HLA complex group 4)
- HSPH1 (heat shock protein family H (Hsp110) member 1)
- IGHM (immunoglobulin heavy constant mu)
- MFNG (MFNG O-fucosylpeptide 3-beta-N-acetylglucosaminyltransferase)
- MNAT1 (MNAT1 component of CDK activating kinase)
- NALF2 (NALCN channel auxiliary factor 2)
- NTRK2 (neurotrophic receptor tyrosine kinase 2)
- OXA1L (OXA1L mitochondrial inner membrane insertase)
- PNKP (polynucleotide kinase 3'-phosphatase)
- RALGDS (ral guanine nucleotide dissociation stimulator)
- RETREG2 (reticulophagy regulator family member 2)
- REX1BD (required for excision 1-B domain containing)
- RRP1B (ribosomal RNA processing 1B)
- SOX11 (SRY-box transcription factor 11)

Down-regulated or lower (56):
- AASS (aminoadipate-semialdehyde synthase)
- ACSF2 (acyl-CoA synthetase family member 2)
- ALOX5AP (arachidonate 5-lipoxygenase activating protein)
- ARHGAP28 (Rho GTPase activating protein 28)
- ARSD (arylsulfatase D)
- AURKA (aurora kinase A)
- BAG3 (BAG cochaperone 3)
- BNIP3 (BCL2 interacting protein 3)
- CCKAR (cholecystokinin A receptor)
- CCKBR (cholecystokinin B receptor)
- DCAF11 (DDB1 and CUL4 associated factor 11)
- DEFB1 (defensin beta 1)
- DNAJB2 (DnaJ heat shock protein family (Hsp40) member B2)
- DTX2 (deltex E3 ubiquitin ligase 2)
- DYRK1B (dual specificity tyrosine phosphorylation regulated kinase 1B)
- ENSA (endosulfine alpha)
- EPHX2 (epoxide hydrolase 2)
- HHLA1 (HHLA1 neighbor of OC90)
- HSPG2 (heparan sulfate proteoglycan 2)
- HUNK (hormonally up-regulated Neu-associated kinase)
- HUS1 (HUS1 checkpoint clamp component)
- ID4 (inhibitor of DNA binding 4)
- IFNA14 (interferon alpha 14)
- IFRD1 (interferon related developmental regulator 1)
- IFT122 (intraflagellar transport 122)
- IFT74 (intraflagellar transport 74)
- IGHMBP2 (immunoglobulin mu DNA binding protein 2)
- IL16 (interleukin 16)
- IPO9 (importin 9)
- ITCH (itchy E3 ubiquitin protein ligase)
- KCNJ5 (potassium inwardly rectifying channel subfamily J member 5)
- KNG1 (kininogen 1)
- L1CAM (L1 cell adhesion molecule)
- LAMB4 (laminin subunit beta 4)
- NEU2 (neuraminidase 2)
- OGT (O-linked N-acetylglucosamine (GlcNAc) transferase)
- OPRM1 (opioid receptor mu 1)
- P2RY2 (purinergic receptor P2Y2)
- PAGR1 (PAXIP1 associated glutamate rich protein 1)
- PLCB3 (phospholipase C beta 3)
- PLEKHH3 (pleckstrin homology, MyTH4 and FERM domain containing H3)
- PPP1CA (protein phosphatase 1 catalytic subunit alpha)
- PRPF18 (pre-mRNA processing factor 18)
- PRR5 (proline rich 5)
- PTMA (prothymosin alpha)
- QKI (QKI, KH domain containing RNA binding)
- RBCK1 (RANBP2-type and C3HC4-type zinc finger containing 1)
- SIGLEC8 (sialic acid binding Ig like lectin 8)
- SLC26A1 (solute carrier family 26 member 1)
- SNHG20 (small nucleolar RNA host gene 20)
- SPICE1 (spindle and centriole associated protein 1)
- SYNRG (synergin gamma)
- TAOK2 (TAO kinase 2)
- TBC1D1 (TBC1 domain family member 1)
- TCF20 (transcription factor 20)
- TMT1A (thiol methyltransferase 1A)

Gene list: CPC015 HT29 6H-mitotane-10.0
